Set: CPD001 PC3 24H-vorinostat-10.0
Species: Homo sapiens
Database: Enrichr library LINCS L1000 Chem Pert
Set type: genes differentially expressed after treatment with a drug or compound
Resource: https://clue.io/

Up-regulated or higher (88):
- ACADL (acyl-CoA dehydrogenase long chain)
- ACKR4 (atypical chemokine receptor 4)
- ACOX1 (acyl-CoA oxidase 1)
- ADCK2 (aarF domain containing kinase 2)
- ADRA2A (adrenoceptor alpha 2A)
- ALDH1B1 (aldehyde dehydrogenase 1 family member B1)
- ANGPT2 (angiopoietin 2)
- ANK1 (ankyrin 1)
- AP1S1 (adaptor related protein complex 1 subunit sigma 1)
- AP1S2 (adaptor related protein complex 1 subunit sigma 2)
- APOE (apolipoprotein E)
- APOOL (apolipoprotein O like)
- ARHGEF18 (Rho/Rac guanine nucleotide exchange factor 18)
- ARID1A (AT-rich interaction domain 1A)
- ASGR2 (asialoglycoprotein receptor 2)
- ATF7IP (activating transcription factor 7 interacting protein)
- ATXN2L (ataxin 2 like)
- BCL7C (BAF chromatin remodeling complex subunit BCL7C)
- BMP15 (bone morphogenetic protein 15)
- BRCA2 (BRCA2 DNA repair associated)
- CALU (calumenin)
- CAPN10 (calpain 10)
- CCHCR1 (coiled-coil alpha-helical rod protein 1)
- CCNA2 (cyclin A2)
- CCND1 (cyclin D1)
- CCND2 (cyclin D2)
- CD1B (CD1b molecule)
- CD58 (CD58 molecule)
- CDK10 (cyclin dependent kinase 10)
- CDK13 (cyclin dependent kinase 13)
- CHRD (chordin)
- COL18A1 (collagen type XVIII alpha 1 chain)
- COPS7B (COP9 signalosome subunit 7B)
- COPS8 (COP9 signalosome subunit 8)
- CSTF2 (cleavage stimulation factor subunit 2)
- CYP2R1 (cytochrome P450 family 2 subfamily R member 1)
- CYP39A1 (cytochrome P450 family 39 subfamily A member 1)
- DCSTAMP (dendrocyte expressed seven transmembrane protein)
- DKK3 (dickkopf Wnt signaling pathway inhibitor 3)
- DMPK (DM1 protein kinase)
- DR1 (down-regulator of transcription 1)
- DST (dystonin)
- ECEL1 (endothelin converting enzyme like 1)
- EDA (ectodysplasin A)
- ELK1 (ETS transcription factor ELK1)
- EPB41L1 (erythrocyte membrane protein band 4.1 like 1)
- ERBB3 (erb-b2 receptor tyrosine kinase 3)
- FBXL12 (F-box and leucine rich repeat protein 12)
- FMO2 (flavin containing dimethylaniline monoxygenase 2)
- FNDC3B (fibronectin type III domain containing 3B)
- GADD45A (growth arrest and DNA damage inducible alpha)
- GOLGA1 (golgin A1)
- GRIN1 (glutamate ionotropic receptor NMDA type subunit 1)
- GULP1 (GULP PTB domain containing engulfment adaptor 1)
- GYPA (glycophorin A (MNS blood group))
- IGHA1 (immunoglobulin heavy constant alpha 1)
- IGSF9B (immunoglobulin superfamily member 9B)
- L1CAM (L1 cell adhesion molecule)
- LAMA3 (laminin subunit alpha 3)
- LHFPL6 (LHFPL tetraspan subfamily member 6)
- MAP2K2 (mitogen-activated protein kinase kinase 2)
- MEIS3P1 (Meis homeobox 3 pseudogene 1)
- MIIP (migration and invasion inhibitory protein)
- MTMR7 (myotubularin related protein 7)
- NABP1 (nucleic acid binding protein 1)
- NBR1 (NBR1 autophagy cargo receptor)
- NCR3 (natural cytotoxicity triggering receptor 3)
- NEU2 (neuraminidase 2)
- NOX4 (NADPH oxidase 4)
- NOX5 (NADPH oxidase 5)
- NPM1 (nucleophosmin 1)
- NRTN (neurturin)
- OGFRL1 (opioid growth factor receptor like 1)
- OR10J1 (olfactory receptor family 10 subfamily J member 1)
- PDS5B (PDS5 cohesin associated factor B)
- PIN1P1 (peptidylprolyl cis/trans isomerase, NIMA-interacting 1 pseudogene 1)
- PPP6R1 (protein phosphatase 6 regulatory subunit 1)
- RAB3GAP2 (RAB3 GTPase activating non-catalytic protein subunit 2)
- REX1BD (required for excision 1-B domain containing)
- SLC5A6 (solute carrier family 5 member 6)
- SRCAP (Snf2 related CREBBP activator protein)
- TCF20 (transcription factor 20)
- TDRD3 (tudor domain containing 3)
- TFAP2A (transcription factor AP-2 alpha)
- WIPI1 (WD repeat domain, phosphoinositide interacting 1)
- ZNF813 (zinc finger protein 813)
- ZNF814 (zinc finger protein 814)
- ZNF816 (zinc finger protein 816)

Down-regulated or lower (101):
- AAK1 (AP2 associated kinase 1)
- AARS1 (alanyl-tRNA synthetase 1)
- AASDHPPT (aminoadipate-semialdehyde dehydrogenase-phosphopantetheinyl transferase)
- ABHD17A (abhydrolase domain containing 17A, depalmitoylase)
- ACTR5 (actin related protein 5)
- ADAT1 (adenosine deaminase tRNA specific 1)
- ADD3 (adducin 3)
- AIMP2 (aminoacyl tRNA synthetase complex interacting multifunctional protein 2)
- AKT3 (AKT serine/threonine kinase 3)
- ALDH3B1 (aldehyde dehydrogenase 3 family member B1)
- ALMS1 (ALMS1 centrosome and basal body associated protein)
- ALX3 (ALX homeobox 3)
- APC2 (APC regulator of Wnt signaling pathway 2)
- APEH (acylaminoacyl-peptide hydrolase)
- ASCL3 (achaete-scute family bHLH transcription factor 3)
- ASMT (acetylserotonin O-methyltransferase)
- ATP2A3 (ATPase sarcoplasmic/endoplasmic reticulum Ca2+ transporting 3)
- ATRAID (all-trans retinoic acid induced differentiation factor)
- AURKA (aurora kinase A)
- B3GALT1 (beta-1,3-galactosyltransferase 1)
- BMP5 (bone morphogenetic protein 5)
- BMP7 (bone morphogenetic protein 7)
- C1orf56 (chromosome 1 open reading frame 56)
- C2CD2 (C2 calcium dependent domain containing 2)
- CACNG2 (calcium voltage-gated channel auxiliary subunit gamma 2)
- CALHM2 (calcium homeostasis modulator family member 2)
- CASP10 (caspase 10)
- CCL17 (C-C motif chemokine ligand 17)
- CCL18 (C-C motif chemokine ligand 18)
- CCL5 (C-C motif chemokine ligand 5)
- CCZ1 (CCZ1 vacuolar protein trafficking and biogenesis associated)
- CD47 (CD47 molecule)
- CD52 (CD52 molecule)
- CD84 (CD84 molecule)
- CDK5RAP3 (CDK5 regulatory subunit associated protein 3)
- CDV3 (CDV3 homolog)
- CHCHD7 (coiled-coil-helix-coiled-coil-helix domain containing 7)
- CHL1 (cell adhesion molecule L1 like)
- CLCNKB (chloride voltage-gated channel Kb)
- CLEC4M (C-type lectin domain family 4 member M)
- CNOT7 (CCR4-NOT transcription complex subunit 7)
- COL10A1 (collagen type X alpha 1 chain)
- COL4A3 (collagen type IV alpha 3 chain)
- COMMD8 (COMM domain containing 8)
- CRX (cone-rod homeobox)
- CYP1A1 (cytochrome P450 family 1 subfamily A member 1)
- DAXX (death domain associated protein)
- DBP (D-box binding PAR bZIP transcription factor)
- DCAF6 (DDB1 and CUL4 associated factor 6)
- DCAF7 (DDB1 and CUL4 associated factor 7)
- DCK (deoxycytidine kinase)
- DDX3X (DEAD-box helicase 3 X-linked)
- DMAC2L (distal membrane arm assembly component 2 like)
- DUSP4 (dual specificity phosphatase 4)
- EED (embryonic ectoderm development)
- EPRS1 (glutamyl-prolyl-tRNA synthetase 1)
- FBXO11 (F-box protein 11)
- FERMT2 (FERM domain containing kindlin 2)
- FKBP1A (FKBP prolyl isomerase 1A)
- FOSL1 (FOS like 1, AP-1 transcription factor subunit)
- GMNN (geminin DNA replication inhibitor)
- GNL3L (G protein nucleolar 3 like)
- GPR161 (G protein-coupled receptor 161)
- GRIN1 (glutamate ionotropic receptor NMDA type subunit 1)
- H3C11 (H3 clustered histone 11)
- HLA-DMA (major histocompatibility complex, class II, DM alpha)
- ID4 (inhibitor of DNA binding 4)
- IKBKB (inhibitor of nuclear factor kappa B kinase subunit beta)
- ILK (integrin linked kinase)
- INTS15 (integrator complex subunit 15)
- KNG1 (kininogen 1)
- KNL1 (kinetochore scaffold 1)
- KYAT3 (kynurenine aminotransferase 3)
- LINC00574 (long independently transcribed non-coding RNA 574)
- LINC01565 (long independently transcribed non-coding RNA 1565)
- LYRM1 (LYR motif containing 1)
- MROH9 (maestro heat like repeat family member 9)
- MVB12B (multivesicular body subunit 12B)
- NCK2 (NCK adaptor protein 2)
- NIPSNAP1 (nipsnap homolog 1)
- NUDT21 (nudix hydrolase 21)
- NUP133 (nucleoporin 133)
- OXCT1 (3-oxoacid CoA-transferase 1)
- PCLAF (PCNA clamp associated factor)
- PCMT1 (protein-L-isoaspartate (D-aspartate) O-methyltransferase)
- POLD4 (DNA polymerase delta 4, accessory subunit)
- RECK (reversion inducing cysteine rich protein with kazal motifs)
- RFX5 (regulatory factor X5)
- RITA1 (RBPJ interacting and tubulin associated 1)
- RNMT (RNA guanine-7 methyltransferase)
- RUVBL1 (RuvB like AAA ATPase 1)
- SH3BP5 (SH3 domain binding protein 5)
- SMAD3 (SMAD family member 3)
- SNHG32 (small nucleolar RNA host gene 32)
- STAT5B (signal transducer and activator of transcription 5B)
- TIPARP (TCDD inducible poly(ADP-ribose) polymerase)
- TMCO1 (transmembrane and coiled-coil domains 1)
- TOP2A (DNA topoisomerase II alpha)
- TRAPPC6A (trafficking protein particle complex subunit 6A)
- UTP25 (UTP25 small subunit processome component)
- VPS72 (vacuolar protein sorting 72 homolog)
